Organism: Homo sapiens
Source: Enrichr library LINCS L1000 Chem Pert
Set type: genes differentially expressed after treatment with a drug or compound
Resource: https://clue.io/

Up-regulated or higher (94):
ABCB9, TFDP2, TP53AIP1, CDKL3, ALDH6A1, ZBTB24, IGSF3, APOA1, HUS1, BCKDHB, ESYT1, IL16, ASCC1, AMACR, GART, TEAD3, DPT, CLOCK, DICER1, ERAL1, DOCK9, HAX1, APOBEC3B, ESM1, BTD,
COPZ1, CPSF7, CAMK2B, CYP1A2, PPP1R10, NRF1, NEMP1, ALMS1, PRPF18, PTPRF, CAST, ANGPT2, E2F8, ITGA2B, IER3IP1, IGF2R, KARS1, ABCC3, ESF1, BRD4, ATRAID, IDH3G, KRT5, ITGB3, COX7C,
C6orf120, TM9SF1, IQCC, WASHC4, EID1, DMD, PLEKHJ1, ADCY9, HDAC6, ADAM17, CUL5, RIPOR1, COPE, IL12A, ETAA1, NRXN2, CMTM6, IER3, COLGALT2, APOBEC3A, PATJ, KNL1, CYBB, RADX, PHC1,
KLHL27, ATP6V0A1, PTMA, KDM4A, CPA2, TANK, IPPK, IGFALS, LOC145678, ASB4, PURA, ESR1, GHR, DTX2, IFNA14, CIB2, ATXN2L, KLHL22, ASAP2

Down-regulated or lower (210):
ABCA6, ABCB8, ABCD2, ABCF1, ABLIM1, ACAA1, ACADL, ACTB, ADCK2, ADCY2, AGK, AGRP, AHNAK, AIPL1, AKAP13, AKT3, ALDOC, ANGPTL2, ANKRD10, ANKRD36BP2, ANPEP, ANXA5, AOC4P, APOO, AQP1,
AQP4, ARHGAP25, ARHGAP32, ARHGAP35, ARHGAP44, ARID4B, ARID5B, ARIH2, ARL4D, ARL6IP4, ARRB2, ASB1, ASMT, ASMTL-AS1, ATP2A3, ATP2C1, ATP6V1C1, AUH, AUP1, AURKB, B4GALT1, BABAM2, BAD, BBS9, BBX,
BLOC1S1, BMS1, BSPRY, BTG3, C3, CACNA1I, CACNA2D1, CACNB3, CALM1, CAMK1G, CARMIL1, CASP3, CAT, CBFB, CCKAR, CCN2, CCNT2, CD3G, CD4, CD6, CD7, CDC25B, CDH1, CDK9, CDKN1C,
CDT1, CENPF, CHD3, CHD7, CHTOP, CNIH1, COL9A2, COPS7A, CRBN, CREBBP, CREBZF, CSN3, CSTB, CTF1, CTRL, CTSD, CXCR1, CYLD, CYP27B1, CYP7B1, DAP, DAXX, DDB2, DDR1, DDX19A,
DDX4, DHX34, DIAPH3, DICER1, DIP2C, DLAT, DMAC2L, DNAH6, DNAJA3, DOC2B, DSC3, EDNRB, EEF1D, EGFR, ELAC1, ELF5, ELK4, FBXO11, FDFT1, FFAR3, FGF6, FGFR1, FGFR2, FGL2, FMNL1,
FUT3, G3BP1, GABRB2, GAL, GALNT2, GJB1, GNPDA1, GPR161, GPX7, GSK3A, HAND2, HDGFL3, HEG1, HEMK1, HEXA, HIF1AN, HOXD10, HROB, HSPH1, ICAM1, ICAM3, IGHM, IPO13, JADE2, KAT6A,
KIF14, KLF9, KLHL21, KXD1, LIPA, LSM14A, MAP2K5, METRN, MNAT1, NNT, NOSIP, NREP, NUP93, NUSAP1, PHGDH, PLAAT1, PLOD2, PLSCR3, PLSCR4, PLXNA1, PPP1R14B, PRUNE1, PSMD2, RAB3GAP1, RAC2,
RECK, REG1CP, RFC2, RFPL2, RFX1, RNASEH2A, RXYLT1, SFN, SGCB, SIKE1, SKIC2, SLC19A4P, SLC22A1, SLC25A14, SLC38A6, SLC3A2, SMNDC1, SORBS3, SPAG7, SQLE, SRPK3, STAT3, STAT5B, SYP, TASOR2,
TMCO1, TMEM97, TP53BP1, TRAPPC6A, TSR3, UCK2, USP14, XPNPEP1, ZNF160, ZNF586

Gene list: CPC014 MCF7 6H-p8624-10.0
